Set: 4Su-Seq Hff Salt Heat GSE100469 2
Species: Homo sapiens
Database: Enrichr library RNAseq Automatic GEO Signatures Human
Study: GSE100469
Set type: genes differentially expressed between conditions of a GEO RNA-seq study

Up-regulated or higher (250):
ABCC6, ABTB2, AC000095.9, AC006042.8, AC007041.2, AC009245.3, AC068491.3, AC133644.3, ACOT13, ADAM30, ADAM32, ADCY10P1, ADGRF4, ADORA2A, AGBL3, AKAP17BP, ALDH8A1, ALPK3, ANKRD34B, AQP2, AQP5, ASB15, ASS1P5, AVIL, BCL2L14,
BLZF2P, BMAL1, BZW1P1, C19orf38, CAMK4, CASKP1, CASQ1, CBX3P9, CCDC162P, CCDC17, CCDC83, CCT5P1, CD226, CD302, CDS1, CEP68, CES5AP1, CKAP2P1, CLCN1, CLCN4, CLEC18B, CLEC20A, CLVS1, CMSS1, CNN2P1,
CNTF, COCH, COL4A4, COLGALT2, CORIN, CORO2A, CPLX3, CRTAM, CSPG5, CTBP2P2, CTSH, DBIL5P, DLEC1P1, DNAJB8, DNHD1, DPYS, DRC11L, DUSP15, EFCAB12, EPHA1, ERMP1, ERN2, ESAM, ESYT3, EYS,
F13B, FANK1, FEZ2, FIBCD1, FMN1, FNDC7, FOXS1, GABRP, GAPDHP33, GARIN1B, GJB7, GLRA1, GNRH1, GPX3, GRIN2C, GRIP2, GS1-124K5.9, GSTO2, GTSF1L, HBP1, HCN4, HHLA1, HNRNPCP4, HNRNPCP9, HOATZ,
HOMER2, HSPA8P15, HSPD1P11, IDNK, IL12RB2, IL13, IMPA1P1, IMPG2, INSRR, INTS6, IQCN, ISG20, ITIH3, KCNAB1, KCND3, KCNJ1, KRT18P22, LASP1NB, LDHAL6B, LDLRAD4, LEAP2, LMO7DN, LMOD2, LRRK1, LSMEM1,
LY6G5C, LY6G6C, LYVE1, MEGF11, MELTF, METTL15, MICAL2, MPIG6B, MRPS24, MTATP6P17, MTCO1P54, MTERF2, MTNR1A, MTUS2, MUC20, MUC6, MYO5C, MYOT, N4BP2L1, NEB, NECAB2, NEK10, NFE2L3, NIT2, NLRP9,
NR2E3, OPN1SW, ORM1, OVGP1, PADI6, PAK6, PAPLN, PCDH12, PDLIM1P1, PDZD2, PGR, PKD1L3, PKD2L2, PLBD1, PLEKHB1, PLEKHG6, PNRC1, PPM1H, PPP1R17, PRELID3BP6, PTPRE, PTPRO, PYGM, RAPSN, RASGRP1,
RASL11B, RCAN1, REC114, RGPD2, RHO, RP11-10G15.4, RP11-159D12.5, RP11-313E19.1, RP11-331F4.1, RP11-456N14.6, RP11-506K19.2, RP11-541E12.1, RP11-546B8.6, RP11-57K17.1, RP11-609L3.2, RP11-69H7.2, RP11-807E13.2, RP6-204F4.2, RPL21P44, RPL22P18, RPL23AP65, RPL5P7, RPL7P17, RPS6KL1, RWDD2A,
RYR3, S1PR3, SACK1A, SCG5, SCGB3A2, SCN3B, SCUBE2, SECISBP2, SELPLG, SEMA4D, SERPINE3, SETP17, SGCG, SLC10A1, SLC1A2, SLC23A1, SLC2A9, SLC39A5, SLC45A2, SLC48A1, SLC5A11, SLC68A1, SLC6A13, SLC6A4, SMIM23,
SPATA21, SPATA31G1, SPDYA, SSUH2, STAB2, STPG4, STRC, TAS2R7, TAS2R9, TCF7, TGFB3, TMEM150C, TMEM236, TRPC7, TTC39A, TTN, UBE2U, UBXN8, UCP3, USP50, WFDC5, WNT2B, WNT4, XG, XXBAC-BPG111L9.8

Down-regulated or lower (250):
AC008522.1, ACAD8, ADO, ADPGK, AEN, AP3M2, ARL14EP, ARL4C, ARRDC3, ASB1, ASB13, ASB6, ATOSB, ATXN7L3B, BCL2L2, BCL3, BCOR, BET1L, BRD9, BTBD6, BTG2, BTN2A3P, BUD13, C11orf68, C1orf74,
C21orf58, CALHM2, CCDC71, CCDC71L, CCDC9B, CCND1, CDC42SE1, CDCA4, CHAMP1, CHTF8, CIAPIN1, CIRBP, CITED2, CLK2, CMTR2, COMMD3, COQ9, CRAMP1, DAZAP1, DDI2, DGCR8, DNAJB2, DOK1, DRG2, DUSP5,
F3, FAM217B, FAM219B, FAM86B1, FANCF, FHIP1B, FOXC2, FOXF1, GAS1, GRPEL2, GSPT2, H1-2, H1-3, H1-4, H1-5, H2BC21, H4C5, H4C6, HARS2, HCG27, HDHD5, HEATR6, HMOX1, HNRNPA1P49, HOMEZ,
HPS6, ID1, IL4R, INO80E, INTS5, IRF2BP2, ITGA3, ITPKC, ITPRIPL2, JRK, JUN, KLF10, KLF11, KLHL36, KLHL9, LEMD2, LIF, LRRC14, LRRC47, LZTS2, MAT2A, MCAT, MCM5, MIDN, MLX,
MRPS2, MT1E, MUL1, MUM1, MYC, MYD88, N4BP1, NAB2, NR2F2, PAIP1P1, PALB2, PCTP, PGS1, PHC2, PHETA2, PLAU, PLEKHO2, PLK2, PLK3, POGK, POLI, POLR1H, POP1, PPP1R26, PPP1R3B,
PPP1R3C, PPP1R3D, PRMT6, PSMG4, PTPN18, RASA3, RGMB, RGS3, RHBDD2, RHOB, RIOX1, RNASEH2C, RNF25, RNF31, RP1-283E3.4, RP11-114M5.1, RP11-326C3.16, RP11-366M4.11, RPS6KA4, RTL10, RTL6, SEC14L2, SEMA7A, SERPINE1, SFT2D1,
SFXN3, SGSH, SKI, SLC15A4, SLC20A1, SLC22A23, SLC25A36, SLC2A1, SLC30A1, SOCS1, SOCS3, SOX9, SPINDOC, STC1, STX16, TBC1D13, TBCC, TBL2, TGDS, THBS1, TICAM1, TIGD2, TMEM177, TNFAIP1, TP53INP1,
TPD52L2, TRAIP, TRIB2, TRIM21, TRIM35, TRIM61, TRIM68, TTC14, TTC4, TTLL4, TUB, TXNIP, TYRO3P, UBL4A, UNC119B, UPP1, USP19, USP51, VAMP1, VPS18, VPS26B, VPS33B, WASH5P, WDR5, ZBED4,
ZBTB24, ZBTB26, ZBTB39, ZBTB49, ZBTB6, ZC3H10, ZCCHC3, ZDHHC7, ZFP36L1, ZFP36L2, ZFP62, ZIK1, ZKSCAN7, ZNF12, ZNF132, ZNF133, ZNF134, ZNF17, ZNF174, ZNF211, ZNF217, ZNF226, ZNF256, ZNF275, ZNF3,
ZNF317, ZNF318, ZNF319, ZNF322, ZNF343, ZNF416, ZNF468, ZNF473, ZNF512, ZNF514, ZNF526, ZNF530, ZNF594, ZNF595, ZNF597, ZNF623, ZNF629, ZNF691, ZNF746, ZNF749, ZNF772, ZNF792, ZNF805, ZSCAN12, ZSCAN25
